# Tomivosertib_NCI-H23

Organism: Homo sapiens
Source: Harmonizome dataset Tahoe Therapeutics Tahoe 100M Perturbation Atlas
Set type: drug perturbation
Association: gene-drug perturbation associations by differential expression of gene following drug perturbation
Measurement: gene expression by RNA-seq

Tomivosertib perturbation in NCI-H23 cell line (Tahoe Therapeutics)

Increased expression (100):
- AKAP12 (A-kinase anchoring protein 12)
- HSP90AB1 (heat shock protein 90 alpha family class B member 1)
- HSP90AA1 (heat shock protein 90 alpha family class A member 1)
- RPL37A (ribosomal protein L37a)
- KTN1 (kinectin 1)
- RPS3 (ribosomal protein S3)
- EIF4G3 (eukaryotic translation initiation factor 4 gamma 3)
- RPS12 (ribosomal protein S12)
- RPS8 (ribosomal protein S8)
- MDGA2 (MAM domain containing glycosylphosphatidylinositol anchor 2)
- DNAJA1 (DnaJ heat shock protein family (Hsp40) member A1)
- HERC4 (HECT and RLD domain containing E3 ubiquitin protein ligase 4)
- GOLGB1 (golgin B1)
- EIF3A (eukaryotic translation initiation factor 3 subunit A)
- ZSWIM6 (zinc finger SWIM-type containing 6)
- INTS6 (integrator complex subunit 6)
- HOMER1 (homer scaffold protein 1)
- BRD2 (bromodomain containing 2)
- PRH1 (proline rich protein HaeIII subfamily 1)
- PDLIM5 (PDZ and LIM domain 5)
- RPS17 (ribosomal protein S17)
- HSPD1 (heat shock protein family D (Hsp60) member 1)
- RPS2 (ribosomal protein S2)
- WNT2B (Wnt family member 2B)
- EIF5B (eukaryotic translation initiation factor 5B)
- PRPF40A (pre-mRNA processing factor 40A)
- APLP2 (amyloid beta precursor like protein 2)
- HIVEP2 (HIVEP zinc finger 2)
- IFI6 (interferon alpha inducible protein 6)
- RIMS2 (regulating synaptic membrane exocytosis 2)
- ELL2 (elongation factor for RNA polymerase II 2)
- POTEF (POTE ankyrin domain family member F)
- GBE1 (1,4-alpha-glucan branching enzyme 1)
- WDR43 (WD repeat domain 43)
- EIF2AK2 (eukaryotic translation initiation factor 2 alpha kinase 2)
- RABGAP1L (RAB GTPase activating protein 1 like)
- RPS6 (ribosomal protein S6)
- RACK1 (receptor for activated C kinase 1)
- BZW1 (basic leucine zipper and W2 domains 1)
- DST (dystonin)
- FOS (Fos proto-oncogene, AP-1 transcription factor subunit)
- LOC102724023 (glutamine amidotransferase class 1 domain containing 3B)
- GPBP1 (GC-rich promoter binding protein 1)
- BIRC3 (baculoviral IAP repeat containing 3)
- YWHAB (tyrosine 3-monooxygenase/tryptophan 5-monooxygenase activation protein beta)
- TFPI2 (tissue factor pathway inhibitor 2)
- CCT3 (chaperonin containing TCP1 subunit 3)
- REL (REL proto-oncogene, NF-kB subunit)
- NFE2L1 (NFE2 like bZIP transcription factor 1)
- TOP1 (DNA topoisomerase I)
- PA2G4 (proliferation-associated 2G4)
- NRG1 (neuregulin 1)
- IER3 (immediate early response 3)
- ASXL1 (ASXL transcriptional regulator 1)
- SVIL (supervillin)
- AEBP2 (AE binding protein 2)
- TPI1 (triosephosphate isomerase 1)
- RPS26 (ribosomal protein S26)
- PTBP1 (polypyrimidine tract binding protein 1)
- EEF1G (eukaryotic translation elongation factor 1 gamma)
- MCFD2 (multiple coagulation factor deficiency 2, ER cargo receptor complex subunit)
- SIK3 (SIK family kinase 3)
- EEF2 (eukaryotic translation elongation factor 2)
- RPL5 (ribosomal protein L5)
- NFKBIA (NFKB inhibitor alpha)
- RPL31 (ribosomal protein L31)
- NFAT5 (nuclear factor of activated T cells 5)
- ITPR2 (inositol 1,4,5-trisphosphate receptor type 2)
- WWOX (WW domain containing oxidoreductase)
- CCSER1 (coiled-coil serine rich protein 1)
- SYNE2 (spectrin repeat containing nuclear envelope protein 2)
- ATF6 (activating transcription factor 6)
- FNDC3A (fibronectin type III domain containing 3A)
- RPS27 (ribosomal protein S27)
- RPL27 (ribosomal protein L27)
- DOCK5 (dedicator of cytokinesis 5)
- SQSTM1 (sequestosome 1)
- THOC2 (THO complex subunit 2)
- PRRC2C (proline rich coiled-coil 2C)
- HLA-A (major histocompatibility complex, class I, A)
- PDE4D (phosphodiesterase 4D)
- RPL36 (ribosomal protein L36)
- GARS1 (glycyl-tRNA synthetase 1)
- RPL9 (ribosomal protein L9)
- BBS9 (Bardet-Biedl syndrome 9)
- NAP1L1 (nucleosome assembly protein 1 like 1)
- NR4A3 (nuclear receptor subfamily 4 group A member 3)
- RPL26 (ribosomal protein L26)
- HNRNPM (heterogeneous nuclear ribonucleoprotein M)
- B2M (beta-2-microglobulin)
- XRCC5 (X-ray repair cross complementing 5)
- PRDX1 (peroxiredoxin 1)
- IER2 (immediate early response 2)
- NEK10 (NIMA related kinase 10)
- ZC3H13 (zinc finger CCCH-type containing 13)
- RBM25 (RNA binding motif protein 25)
- TRIM59 (tripartite motif containing 59)
- ATP1B3 (ATPase Na+/K+ transporting subunit beta 3)
- MYO10 (myosin X)
- CREM (cAMP responsive element modulator)

Decreased expression (100):
GAPDH PABPC1 CAPZA1 RBM39 HSP90B1 PTMA HSPA5 ERRFI1 CSDE1 RAD51B BBX PHIP UBE2H ERO1A KDM3A OGA XPO1 RICTOR WSB1 MYL12B ZCCHC7 ARID2 TOP2A NCAPD2 TMEM165
MKLN1 PGK1 BRWD3 SBF2 EML4 PFN1 RTN4 ZNF207 TANC2 USP34 PHF20 ZMYND8 AHNAK IMMP2L EIF4A1 CD2AP UBR5 POLR2A TNPO3 VDAC1 KDM2A KHDC4 MED13L ACTR2 BIRC6
TFG NUCKS1 CCNL1 MARCHF6 ZMYM2 IGF2 COG5 SDK1 PDIA4 FUT8 RBPJ HMGA1 RSF1 MON2 NUFIP2 MIS18BP1 SINHCAF PTPN12 TRPC4AP PRKDC PUM2 ETNK1 PHF21A UBE2V1 KRT18
COPB2 DDX17 SETD5 WASF2 CEP192 RAB1A H1-0 PCNX1 WDR45B PCBP2 IGF1R NCOR1 CCT4 CAMKMT TMSB10 RPLP0 PHLDA1 ANKRD28 KPNB1 AP3B1 CANX CAMTA1 DENND5B KHDRBS1 ARFGEF2
